Organism: Homo sapiens
Source: Enrichr library HDSigDB Human 2021
Set type: gene signatures collected for Huntington's disease research
Resource: https://www.hdinhd.org/

Genes (67):
CLDN23, EMP1, PRSS27, ELF3, SLC25A48, SLC28A3, CHGB, MUC4, H3C14, APOL2, PTGDS, PLPP1, TMPRSS11F, CYSRT1, FOLR1, SLC47A1, SERPINB11, ANKK1, MAB21L4, PLET1, IL33, HOXD4, MUC21, KRT19, TMEM125,
FUT9, MAL2, KRT13, CASP12, MAL, SLC26A7, FRK, CCN3, H3C13, APOL4, APOL1, TREX2, ADGRF1, GJC2, MOBP, EPN3, PRSS22, UPK3BL1, SCG3, TSPAN12, TMPRSS11GP, SLC6A14, PSCA, H3C15, CALML3,
SLC47A2, EFEMP1, SLC5A1, EPHB3, KRT6A, APOL3, KRT6C, SLC5A8, TRIM55, TM4SF1, KRT23, UPK1B, DEFB1, CSTA, SLC1A1, SOWAHB, KRT6B

Gene list: Up-regulated Genes In Blood From The 75 Wk Vs 40 Wk MJD84.2 Mice GSE108069
Study: GSE108069
